Gene set: HES1
Organism: Homo sapiens
Source: Harmonizome dataset LINCS L1000 CMAP CRISPR Knockout Consensus Signatures
Set type: gene perturbation
Association: gene-gene associations by differential expression of gene A following perturbation of gene B
Measurement: gene expression by L1000 assay
hes family bHLH transcription factor 1. This protein belongs to the basic helix-loop-helix family of transcription factors. It is a transcriptional repressor of genes that require a bHLH protein for their transcription. The protein has a particular type of basic domain that contains a helix interrupting protein that binds to the N-box rather than the canonical E-box. [provided by RefSeq, Jul 2008] (NCBI Entrez Gene Database, 3280)
Link: https://ncbi.nlm.nih.gov/gene/3280

Increased expression (250):
HES1, S100A2, KRT17, CADM1, TNFSF10, SLPI, S100A9, MGP, AQP3, KRT14, KYNU, S100A8, IGFBP5, ACP5, TGM2, IL1RN, ID1, S100A7, STOM, LGALS13, SLC6A14, AKR1B10, IFI16, KRT13, TNC,
CEACAM1, KRT15, TACSTD2, JCHAIN, LGALS3BP, CP, SDC1, LAPTM4B, LPAR6, MMP7, SPRR1B, KMO, IGFBP4, STEAP3, KRT7, PI3, TFAP2C, TM4SF1, CPVL, COCH, SRC, CLCA2, KRT5, SPRR3, SFRP1,
CSTA, WFDC1, PPP1R1A, A2M, LYPD3, IFI44L, APOBEC3G, DPYD, TNFAIP2, LTF, MIA, GNA11, FBP1, CLEC2B, CX3CL1, KRT6A, CRISP3, SVIL, IL13RA2, SERPINB3, GSTA1, MMP2, MARCKS, MALL, ARHGDIB,
ADGRG6, LYZ, CTSC, SNX10, GABRP, GNPTAB, FGFBP1, RASGRP1, INAVA, KCNN4, NHERF1, LMO3, SLC25A13, CEACAM6, GZMA, RIPK4, KRT10, LY6D, C1QA, L1CAM, FOXC1, NR3C1, SPR, CCL8, FXYD3,
IFI44, RDX, KRT23, CALML5, OSTM1, IFIT1, NCF2, MPZL2, IFIT3, CTSS, TRIM29, LCP2, DMBT1, MAN1C1, SLC6A8, SOX9, ENC1, OAS1, APOBEC3B, CES1, MAGT1, TADA2A, COG7, FBLN1, SIGLEC1,
INHBB, TRIB2, ST3GAL6, SPRR1A, TMEM45A, ZNF512B, FLNA, F5, KRT16, SC5D, PLN, LY6E, GCNT3, WFDC2, SPINT2, G6PD, SKIC8, PRKCH, FGG, CD55, LXN, IDH1, AKR1C2, MX1, HACD3,
NDNF, ITGAE, CASP10, FRZB, CXCL10, CMAHP, IL2RB, ELF3, IRF8, PTPN22, GANAB, SERPINE2, CD48, ANXA3, CD59, KIF14, PSCA, ASPH, RAB38, ZNF750, ALDH1A1, GNAS, PLTP, GPM6B, ID3,
PKP1, ISG15, NIBAN1, SNAI2, GABRE, SLC27A3, PRKAR2B, AQP5, HEY1, RXYLT1, KRT6B, TGFB1, FCGR2B, MUC5AC, SOBP, CDA, OAS3, FRMD4B, KAZN, RNF167, CEP15, ACP3, GCH1, OPN3, PPL,
RTN2, DAPK1, NPL, LYPLA1, CNN3, GIMAP5, TNS1, PGD, SIRT3, LSP1, SLC7A7, CRYBG1, COL15A1, PRR4, FGR, MTUS1, PITX1, SLC5A6, ID4, ID2, ZNF185, GRK5, PFN2, PKM, PEG10,
GZMK, KRT81, IKBKE, DUSP5, GLS, PHLDA1, SUSD4, ALDH3A1, FCGR2A, JAG1, SCN3A, IKZF1, SLC4A1, SLC47A1, CD74, RBM34, EML4, DUSP9, CCL5, RHOB, NDN, SEPHS1, CREB3L2, CHST15, SIX1

Decreased expression (250):
RPS4Y1, SLC38A1, HSPA1A, SCG5, TFF1, TFF3, SLC1A1, PRUNE2, CHAC1, LGALS4, MT1M, IRS2, EIF1AY, PCCA, SYT1, SEMA5A, ZNF395, ADIRF, SCGB1D2, HEPH, CXCL3, DACH1, HSPA2, AREG, SCGB2A2,
WT1, TIMM22, SYBU, ASNS, MAP7, PDZD8, MYB, DDX3Y, FTH1, LEFTY1, SLC75A1, EMX2, MMP3, ESR1, ARHGEF10, PTPRD, ADO, MUC2, NAV3, NEBL, PKP2, BIK, EFNB2, CD320, MYO6,
LPAR1, CDH17, MT1E, CTBP2, GPA33, CXCL2, KDM5D, TRAF5, FAM117A, TWIST1, MSLN, STC2, SPINK4, NT5E, PLCB4, NECTIN3, ZFPM2, AK5, HMOX1, AZGP1, AHNAK, PDCD4, SLC12A2, ALDH6A1, GRIA2,
KRT20, DDAH2, CR2, SLC26A3, PFKM, IER5, GPSM2, CEMIP, RELN, CFTR, ZSCAN18, CCNF, ADAMTS1, ATP10B, SLC39A8, RCAN1, TEX10, GADD45A, UCHL1, PMP2, EPHB2, GFAP, ASS1, PAWR, COLEC12,
GRAMD1C, RPS6KA2, WIF1, LGALS3, MT3, ASMTL, TNNT1, KCNE4, PPP3CA, TBC1D19, CERS6, MMP19, DUSP2, MATN2, TRIO, PPBP, NOX1, SPRED2, SCGB2A1, DDX21, ADAMTS5, ENPP2, ADD3, BTG1, C3orf52,
CLGN, CLU, ATP5ME, KLF6, COQ8A, CTH, SLC7A11, JMJD1C, RAB40B, ECI2, SLC7A1, SPRY2, WDR7, EGR1, ACADVL, NAT1, SLIT2, SATB2, PENK, BHLHE41, XPNPEP1, PDZK1, LRBA, PITX3, TNNC1,
ZBTB16, PTGDS, KRAS, FRYL, SEL1L3, FGFR4, RAMP1, LGALS1, PER1, MFAP3L, PCK1, RUBCNL, MBOAT7, KLK5, ADGRG2, AOC1, IL1R1, DNAJC6, MT1X, NPDC1, SNAP25, PDK4, GATA2, MT1F, CCDC92,
RAB13, PLSCR3, ANKRD27, TCEAL9, FAM114A1, CDX1, CBS, DKK4, KBTBD11, SLC48A1, JMJD6, APMAP, CYP39A1, CLCA1, ICA1, TTC39A, PTN, EPS8L3, STX4, SERPINI1, TNKS, ZIC1, FEM1C, DOCK9, CXCL8,
SMAD2, FADS3, KIF5C, TOX, DNAJB1, RAP1GDS1, KLF3-AS1, KIF1A, ME3, TTTY15, USP9Y, MB, HOXB6, NAT2, SEMA6A, DDAH1, ACOT9, SGK1, DIPK1A, PSD3, MARCKSL1, OXTR, SRPX, GNG12, MAPKAPK2,
HAND2-AS1, REG1B, SLC3A1, FKBP11, CHI3L1, CHRNA3, BAG3, FOSL2, SAMD4A, BCHE, MICAL3, ODC1, SLC25A38, PXMP2, TNFRSF10B, GMDS, ECM1, C2CD2, POF1B, SLC20A1, EDN1, CLIC5, CASP2, CXCL5, IP6K2
